CPC014 VCAP 6H-hy-70061-10.0
Homo sapiens, Enrichr library LINCS L1000 Chem Pert

Set type: genes differentially expressed after treatment with a drug or compound
Resource: https://clue.io/

Up-regulated or higher (18):
APOOL, ASGR2, CA12, CCND2, CIZ1, CLTA, COPZ2, DYRK2, EGFR, GAR1, GBE1, KIAA0753, KYAT3, NAXD, NOTCH1, P4HA2, PAX8, PNKP

Down-regulated or lower (33):
KNG1, SMNDC1, BICD2, ADA, ADD3, ADAMTS7, GUF1, ZNF451, ENDOU, TANC2, DLEC1, HBS1L, NPR2, HBB, ARHGAP33, IL16, IPO7, ITGA2B, CAD, NRIP3, HTR5A, ITGA2, CEP290, CPNE6, GABBR2,
BAG3, FKBP1A, CALU, DDX31, OPLAH, PAIP1, ST6GAL1, TNFAIP8
